Gene list: Fibroblast Mefs Viral Mimics GSE111938 2
Species: Mus musculus
Database: Enrichr library RNAseq Automatic GEO Signatures Mouse
Study: GSE111938
Set type: genes differentially expressed between conditions of a GEO RNA-seq study

Up-regulated or higher (250):
Abl2, Adar, Aftph, Ankfy1, Hap1, Apobec3, Apol9a, Apol9b, Arid5a, Ascc3, Atf3, Atm, B2m, Brd2, Bst2, C3, Casp4, Ccl2, Ccl5, Ccl7, Ccn1, Ccn2, Cd209c, Cd274, Cd44,
Cd47, Cd74, Cdh11, Cgas, Ch25h, Cited2, Clic4, Clic5, Cmpk2, Cmtr1, Cnot12, Csf1, Csrnp1, Cx3cl1, Cxcl1, Cxcl10, Cxcl11, Daxx, Dcp2, Ddx60, Dhx58, Dtx3l, Egr1, Ehd4, Eif2ak2,
Errfi1, Fas, Fnbp4, Fndc3a, Gadd45b, Gadd45g, Gata3, Gbp2, Gbp2b, Gbp3, Gbp4, Gbp5, Gbp6, Gbp7, Gbp9, Gem, Gm43302, Gna13, Gnb4, Gypc, H1f2, H2-D1, H2-K1, H2-Q10, H2-Q4,
H2-Q5, H2-Q6, H2-Q7, H2-T22, H2bc4, Has2, Helz2, Herc6, Hivep2, Icam1, Ier2, Ier3, Ier5, Ifi202b, Ifi203, Ifi204, Ifi211, Ifi35, Ifi44, Ifi47, Ifih1, Ifit1, Ifit1bl2, Ifit2, Ifit3,
Ifit3b, Ifitm3, Igtp, Iigp1, Irf1, Irf2, Irf5, Irf7, Irf9, Irgm1, Irgm2, Isg15, Isg20, Jak2, Jun, Junb, Katna1, Klf6, Lgals3bp, Lgals8, Lgals9, Lratd2, Ltbp1, Ly6e, Maff,
Mafk, Marchf5, Marcksl1, Mfhas1, Mitd1, Mlkl, Mov10, mt-Co1, mt-Nd1, Mx1, Mx2, Myd88, Myo10, N4bp1, Nampt, Neurl3, Nfkb1, Nfkbia, Nfkbie, Nfkbiz, Nlrc5, Noct, Myc, Arc, Nopchap1, Nos2,
Nub1, Oas1a, Oas1b, Oas3, Oasl1, Oasl2, Ogfr, Or2y7, Osmr, Pakap, Parp10, Parp11, Parp12, Parp14, Parp9, Peg10, Phlda1, Pi4k2a, Plk2, Plscr1, Pml, Pnp, Pnpt1, Polr2g, Ppp1r15a,
Pprc1, Psmb10, Psmb8, Ptx3, Rab8b, Rbm43, Resf1, Rfx5, Rhob, Rigi, Ripk2, Rnd1, Rnd3, Zfp36, Rnf19b, Rnf213, Rsad2, Rtp4, S1pr1, Samd9l, Samhd1, Sdc4, Serpine1, Sgk1, Sgms2,
Shisa5, Slc25a22, Slc2a6, Slc3a2, Slc7a2, Slfn9, Smg7, Spsb1, Stat1, Stat2, Stk40, Stx11, Tap1, Tap2, Tapbp, Tapbpl, Tasor2, Tbx20, Tcirg1, Tdrd7, Tent5a, Thbs1, Tlr2, Tlr3, Tnc,
Tnfaip2, Tnfaip3, Tor1aip1, Tor1aip2, Tor3a, Trafd1, Trex1, Trim12c, Trim21, Trim25, Trim26, Trim30a, Trim56, Txnip, Uba7, Ube2l6, Usp18, Usp25, Vcam1, Wdr43, Xaf1, Zc3hav1, Zfp945, Znfx1

Down-regulated or lower (250):
Acly, Aco2, Acsl3, Acvr1b, Adgrg1, Ago1, Ahcyl, Aif1l, Ak1, Akap12, Aldh2, Alg10, Anapc5, Anln, Anp32e, Ap2m1, Arhgap19, Aspm, Atp2a2, Atp5f1a, Atp5f1b, Bpnt2, Bsg, Bub1b, C1qtnf6,
Calm2, Calm3, Calr, Calu, Canx, Castor2, Cat, Cavin1, Cbx6, Cby1, Ccna2, Ccnb1, Ccnb2, Ccng1, Cd24a, Cdc20, Cdc25b, Cdon, Cenpa, Cenpf, Ckap5, Clstn1, Col5a2, Col6a1, Col6a2,
Copz1, Cpe, Crat, Cs, Ctnnb1, Ctsa, Ctsd, Cul7, Dag1, Dazap2, Dcaf7, Ddb1, Ddost, Ddx6, Dhcr24, Dhcr7, Dip2a, Dlgap5, Dnajc3, Dpp3, Dynlt1b, Ect2, Eef1a1, Eef2, Epb41l1,
Fads1, Fam199x, Fasn, Fbln2, Fdps, Fkbp4, Flot2, Fth1, Ftl1, Fzd2, Ganab, Gas2l3, Gcat, Gdi2, Glg1, Gm13394, Gm15459, Gna11, Gnai2, Gsn, Gstp1, H2az1, Hadh, Hdgf, Hdlbp,
Hmgcr, Hmgcs1, Hmmr, Hsp90aa1, Hsp90ab1, Hsp90b1, Hspa5, Hspa8, Hyou1, Ide, Idh1, Idi1, Ildr2, Insig1, Itgb1, Kif11, Kif14, Kif1c, Kif20a, Kif2c, Knstrn, Kpna2rt, Kpnb1, Lamp1, Lasp1,
Ldlr, Lgals3, Lpgat1, Lrp1, Lrrc75b, Lss, Map1a, Mapre1, Marveld1, Mdh1, Mdh2, Megf6, Mgat3, Mlec, Msmo1, Psap, Mtch1, Mvd, Mxd4, Nacc2, Narf, Nbr1, Ncapd2, Ndrg3, Ndrg4, Nedd4,
Nek2, Neurl1b, Nherf2, Nnt, Nptxr, Nucks1, Nynrin, Oaz1, Oxct1, P4hb, Pcolce, Pcyox1, Pdia3, Pdia4, Pfkm, Pgam1, Pgpep1, Pik3r2, Pimreg, Pkm, Plin3, Ppia, Ppl, Ppp1ca, Ppp1cc,
Ppp2r5d, Prdx1, Prelid1, Prkaca, Pkd1, Psmd2, Rab1b, Rab3a, Rab5b, Racgap1, Rad21, Rangap1, Rbm3, Rcan3, Rnf145, Rnf26, Rpa1, Rplp0, Rpn1, Rpn2, Rps2-ps10, Rtn3, Scd1, Scd2, Sdha,
Sec14l1, Septin9, Serpinh1, Sgpl1, Slc25a24, Slc25a4, Slc48a1, Smc2, Smo, Acat2, Sort1, Sparc, Spc25, Sptan1, Sptbn1, Sqle, Add1, Srxn1, Ssr1, Ssr3, Stmn1, Tef, Tex261, Timp2, Tm9sf3,
Tmed2, Tmem106b, Tmem119, Tmem43, Tmt1a, Tnpo1, Top2a, Tpi1, Tpx2, Trpc4ap, Ttyh3, Tuba1a, Tuba1b, Tubb4b, Tubb5, Txndc5, Ubc, Vbp1, Vcp, Vdac1, Wbp2, Wdr6, Zcchc24, Zdhhc20
